Gene list: Srf KO mouse GSE7412 sample 1238
Species: Mus musculus
Database: Enrichr library Gene Perturbations from GEO
Study: GSE7412
Set type: genes differentially expressed after knockdown, knockout, mutation or overexpression of the named gene
Resource: http://www.ncbi.nlm.nih.gov/geo/

Up-regulated or higher (358):
1110004F10Rik, 1200016E24RIK, 1700091H14Rik, 2700079J08Rik, Ablim1, Add3, AI504432, Akr1a1, Ankfy1, Ap3d1, Arfgap2, Arfip2, Arhgef18, Arl3, Arl8a, Arpc5l, Atp5f1a, Atp5mc3, Atp5me, Atp5pd, Atp6v0e, AU020206, Aurkc, AY036118, B2m,
B3gnt5, Bbln, BC001981, BC094435, Bcar3, Bccip, Bcl10, Bcl11a, Blvrb, Btbd35f5, Btg1, Camp, Camta2, Capza1, Card10, Ccm2, Ccr6, Cct3, Cct5, Ccz1, Cd200, Cd52, Cd53, Cd72, Cdk5rap1,
Chmp7, Clic1, Clk1, Clptm1l, Cnot1, Cnr2, Cntd1, Copa, Cox4i1, Cox5a, Cox6b1, Csde1, Cst3, Ctsh, Ctss, Cyb5a, Cyba, Cyc1, Cysrt1, Dad1, Cr2, Dennd5a, Dgkz, Dip2b, Dmac1,
Dnajb11, E430024C06RIK, Edaradd, Eef1a1, Egln2, Eif3g, Eif3i, Emg1, Epb41, Ephx1, Eps8l1, Erdr1x, Ero1a, Etnk1, Ezr, Fam193b, Fam32a, Fam50a, Fancl, Fau, Fbxl20, Fcrl1, Fermt3, Fh1, Ftl2-ps,
Galnt11, Gbp3, Gga2, Cycs, Gm10269, Gm10335, Gm12481, Gm13430, Gm15085, Gm16409, Gm19579, Gm20559, GM2397, Gm2897, Gm3150, Gm3373, Gm4076, Gm4354, Gm5805, Gmfg, Gmnn, Gps1, Gucd1, H2-Aa, H2-DMa,
H2-Oa, H2-Q6, H2-Q7, H2-T22, H2az2, H3f3a, H3f5, Hars1, Hdac1, Helz2, Hhex, Hmgn1, Hmgn2-ps1, Hnrnpul1, Iah1, Ifi27l2b, Ifi47, Ifnar1, Ifnz, Igh-VJ558, Igkv6-23, Igkv8-30, Il16, Il2rg, Il4i1b,
Impdh2, Ipo11, Jchain, Kbtbd2, Lad1, Lce1i, Lck, Ldha, Lgals3, Limd2, LOC100048552, LOC100503055, LOC100503721, LOC100505088, LOC433053, Lpxn, Man1a, MARC2, Mdh1, Mdh2, Mical1, Micos10, Mknk2, Mmadhc, Mndal,
Morf4l1-ps1, Mrpl22, Mrpl23, Mrpl41, Mrps16, Ms4a1, Ms4a4c, Mtm1, Mtmr3, Myo9b, Naca, Ndufa1, Ndufa3, Ndufa8, Ndufb9, Ndufc2, Ndufs6, Ndufs7, Nfkbia, Ngp, Nme2, Nop10, Tec, Nrp2, Ntmt1,
Nup210, Oaz1, Id3, Ostc, Pard3b, Pdcd4, Pigf, Phf5a, Pigq, Pisd, Plcg2, Plekhg2, Pnp, Poldip3, Polr1h, Polr2b, Polr2f, Polr2g, Pomgnt1, Pou2af1, Ppia, Ppib, Ppm1m, Ppp1ca, Ppp2r1a,
Prelid1, Prpsap1, Psg23, Psg28, Psma3, Psmb3, Psmb4, Psmc2, Psme2, Psmg3, Tep1, Ptp4a2, Ptprc, Ptprcap, Pxk, R3hdm1, Rac2, Ran, Rasa3, Rbm43, Rfx5, Rgs2, Rhbdf1, Rnf44, Rnmt,
Romo1, Rp9, Rpa1, Rpia, Rpl10, Rpl10a, Rpl13a, Rpl14, Rpl14-ps1, Rpl17, Rpl17-ps10, Rpl17-ps9, Rpl19, Rpl23a, Rpl24, Rpl27, Rpl3, Rpl31-ps12, Rpl34, Rpl35, Rpl35a, Rpl36al, Rpl36a, Rpl37rt, Rpl39, Rpl41,
Rpl7, Rpl9, Rpn1, Rps14, Rps15a, Rps16-ps2, Rps18, Rps21, Rps24, Rps27a, Rps29, Rps3a1, Rps7, Rps9, Rtca, S100a16, S100a8, S100a9, Sash3, Sdf2, Sdha, Sdhb, Sec24c, Selenot, Sell,
Sem1, Serp1, Serpina3g, Serpinb1a, Sesn1, Sh3bgrl3, Shisa5, Skap2, Slc25a3, Slc35b2, Smim14, Snrnp25, Snrpa, Snrpe, Snrpg, Sorl1, Spcs1, Srp14, St6gal1, Stap1, Sumo2, Sun2, Supt5, Swap70, Tcl1b3,
Tfam, Tia1, Timm10, Timm23, Tipin, Tmem234, Tmem267, Tmsb10, Tnip1, Top1, Tor4a, Lcp1, Tpt1, Traf3, Trappc3, Trim30a, Trim33, Trim34a, Trp53bp1, Trpc4ap, Ube2j2, Uqcrc2, Vmn1r44, Vps28, Vti1b,
Wasf2, Xist, Zap70, Zcchc7, Zfp318, Zfp598, Zfp764

Down-regulated or lower (242):
Eef1g, Cd2, Sqstm1, Uvrag, Spib, Pdia3, Arhgdib, Ctse, Eef1b2, Rpl13, Gnpat, Tuba4a, Rps18-ps6, Klf6, Capns1, Ccnl1, Pcbp2, Selenow, Actr2, Nrros, Sla, Dnajb1, Selenop, Tma7, Cd83,
Timm8b, Mepe, Apoe, Grk6, Hspa5, Rnaset2a, Cd74, Cct6a, Rpl23, Lrp10, Ppp1r15a, Dmac2, Sfr1, Fbxo38, Plac8, Cd79a, Sipa1, Dnaja1, Scd1, Rpl28, Ubc, Rpl4, Rps6-ps4, Vasp, Stk10,
Nop53, H2-M3, Klf4, Vars1, Ctsz, Plaur, Zfp623, Rpl27a, Ppdpf, Pabpc1, Pop7, Dynll1, Lsp1, Tnks2, Gimap4, Fos, Nr4a1, Ahsa2, Ctcf, Pltp, Cfl1, Rhob, Gm2710, Gm6788, Rps23,
Gm8225, Rgs1, Unc119b, Ccr7, Lce1h, Ndufa13, Rpl5, Pcbp1, Alkbh5, H3f3b, Sub1, Itgb7, Npm1, Rpl11, Klf2, Trim25, Rps27rt, Rps11, Ptma, Tle5, Hsph1, Eif3f, Ap1g2, Arpc3, Irs2,
Rpsa, Cxcr4, Zbtb7a, Rplp2, Myl12a, Zfp36l2, Egr1, Uba52, Serinc3, Snx20, Gripap1, Glipr1, Fam53c, Tmsb4x, Rps25, Gstm4, Cerk, Atp5mc2, Cytip, Cbx4, Tmppe, Rabac1, Fgd2, Taf10, LOC630855,
Chmp5, Hspa8, Coro1a, Zmynd8, Bach2, Vim, 1810009N02Rik, Cnp, Rps28, Rpl37a, Eif1, Rps27, H2-DMb2, Chchd2, Hsp90aa1, Stk17b, Tgfb1, Stat4, Cd37, Scgb1b27, Cotl1, Rpl8, Tpm4, Uqcrb, Rpl26,
Gm16374, Atxn7l3, H2-DMb1, Atp5mf, Cdt1, Rps3, LOC100044627, Puf60, Rps2, Rplp1, Rpl7a, Atf4, Rack1, Tra2b, Rps8, Hsp90ab1, Gm10268, Ier2, Junb, Akna, Zfp36l1, Rsbn1, Jun, H2-Eb1, Gpx1,
Snrnp70, Sltm, Rps15, Rps5, Malat1, Chchd10, Irf4, Tsc22d3, Ypel3, Gltp, Nr1h2, Actg1, GM19974, Ldb1, Tnfrsf13c, Ifi209, Tmco1, Dok3, H2-L, Fcer2a, Gabarap, Acp5, Gm10709, Rpl38, Ubb-ps,
Dtx1, Gimap6, Kmt2e, Arpc2, Fbl, Cnn2, Gstp1, Anp32b, Pabpn1, H2ac23, Mat2a, Dnajc8, Rhoq, H2-Ab1, Lat2, Mbnl1, Rps13, Ap1m1, Prdx6, Gimap1, Rps26, Gm12508, Actb, Sp100, Stt3b,
Rpl18, H2-K1, Gm11702, Ltb, Hexa, Elovl5, Jund, Sirt7, Fth1, Rps4x, Picalm, Eef2, Gnas, Dusp2, Cd19, Zfp36, Mtx1
